Organism: Homo sapiens
Source: CM4AI KOLF21J CRISPRi Gene Perturbation Atlas, Harmonizome

Up-regulated genes (327):
TTLL8, ACCS, HAL, PNPLA1, TMEM272, ERAS, GOLGA6B, OPRM1, RGPD3, GAB2, ATP1A4, TRPV3, LYLDT1, LCT, TBX20, TBX15, GLB1L, COL11A2, DENND2D, ACE2, SOX7, WFDC10A, SURF6, KRT80, ISLR2,
C1orf232, VPS26C, LOC124903233, ASPHD2, TNR, CFAP410, RPS6KB1, TMC2, PYDC1, NEMP1, PDE2A, CHST12, EGLN2, NAGA, SHCBP1L, COX6A1, PTPRM, NUP50, GABRA4, PNMA8B, GTSF1, CBFA2T3, OTOA, TEX12, ATP5PO,
ABCB11, CYP27B1, C2CD2L, PCDHGB3, SPRED3, TMEM229A, HMGN3, OR2V2, CRYBA1, MC5R, MZF1, PPP2CA, BARHL2, PAQR5, GJD3, EGR2, FAM228A, IZUMO1, SLC9A2, DEFB109B, TSHZ1, S100Z, PCDHB15, KLK6, MSH6,
SCRT1, MISP3, ASIC5, SAC3D1, OR51B2, DACT3, XKR3, CNIH4, SFXN3, SPHK1, RPS3A, GJA5, ENPP3, SPX, CYRIB, SLC30A10, FNDC5, SLC25A11, PMM1, HSPA12A, LILRB3, ARF1, TMEM132D, CRYGB, TWIST1,
SSH2, CSF3R, KCND2, ARHGAP5, MTR, ZNF232, GLRA3, CHRNA1, CPSF4L, RCVRN, SNTN, MSX2, RPL15, MYO1A, NRBF2, CFAP107, MRPS7, RSPH10B2, LOC124904942, WDR97, HMGN1, ADARB2, MEIKIN, PPP1R14C, EQTN,
ICA1, ILDR2, CSPG4, DNAJC14, EXOC3L1, COX5B, TMIGD3, GCC2, TMCC1, ELOA2, CLEC5A, IFITM1, FGF12, NPIPA7, TLE6, FBXO40, NME5, DRD2, MYO9A, CD48, LTB, EMP3, CLCNKB, SP6, SMARCAL1,
HMBS, ALKBH3, RAX, GARIN1A, MDGA2, CFAP45, VCX3B, RPS24, CABP5, HMGB1, MYOZ2, CAPN9, MTCH1, FAM229A, U2SURP, IFITM10, ADCY4, PLCZ1, CSTL1, STXBP5L, DHPS, CHST1, SH3BGR, CXorf58, RPL26,
CDH22, C8orf90, PDZD9, CCNG1, FAM221B, CLRN1, USP26, CNOT6L, NID2, MBOAT4, ERVFRD-1, UCP1, ZFP92, MYG1, KLHDC8A, UGP2, HMGXB3, AMDHD1, DRD3, TMPRSS7, NOXA1, ZNF69, LRRD1, CLTC, MMUT,
A1CF, TRIM22, TAF9B, RPL7A, BTD, EPHA3, LRTM3, ABHD1, SPAAR, CFB, LANCL3, BEX4, STXBP4, ABCA4, CSNK2A3, RELN, RAB4A, FGF13, KLHL35, FITM1, SLC22A13, LCN2, BLTP2, RPL3L, BLOC1S5,
WTIP, EIF4E1B, STPG3, ETF1, UBE2QL1, NRP2, CEP43, MLN, MAS1, FETUB, UNC93A, SERPINB2, RPA4, HOMEZ, PEX26, SLC24A5, TPT1, GNG8, CLDN14, RALB, GPR33, HEATR4, HLA-DPA1, ZGRF1, FAM110D,
CISH, IDUA, TEKT2, CBY2, KYNU, ARL17A, IL19, NPIPB15, OVOL3, FRMD7, C7, SLCO1C1, ARHGEF4, IPO4, OR52P1, SMC3, KITLG, GPR50, SLC22A14, CCN3, TMEM238L, COX7A1, LCNL1, GRAMD1A, GBP6,
NPIPA2, DUSP8, ADGRF4, HEMK2, HPCA, POLR2K, JADE3, SERPIND1, DYNAP, NFATC1, INO80B, TGM2, LAMTOR4, ZBTB16, HEATR9, SUV39H1, ABCA10, CD79A, USF1, LRRTM4, SUSD2, SLC9A3, LOC107986837, EBF3, GGT7,
OR2A14, LIMCH1, LIME1, NUDT7, CCDC195, KCNN4, XAB2, S100A1, ACRBP, IGSF1, MCEMP1, HMGCS2, RSAD1, CLEC11A, DDO, CAPN11, SRSF8, LRRC73, INA, A2M, WARS2, GGCT, NPAP1, COX7C, ITGB7,
OR4D1, GABRR1

Silenced gene: TMEM165
